METTL4
Homo sapiens, CM4AI KOLF21J CRISPRi Gene Perturbation Atlas, Harmonizome

Up-regulated genes (253):
ABCA4, ABCF3, ACOT2, ACOX2, ACP4, ADRA2A, AGAP2, AMER2, ANGPTL5, ANKRD12, AP5S1, APOA2, APOBEC1, APOF, ARHGEF5, ASCL5, ASPG, ATOH7, ATXN3, B4GALNT2, BAZ2A, BHLHA9, BIRC3, BMX, BTBD16,
BTBD19, C13orf46, C19orf67, CA5A, CALY, CAMP, CARD18, CARD9, CCDC158, CD163, CDH10, CES3, CHRNA1, CHRND, CIDEA, CLCNKA, CLMN, COL6A2, COLEC10, COMP, COPZ2, COX7A2L, CPT1B, CREB3, CSRP2,
CTSE, CTXN2, CYP26B1, CYP2C18, DAPP1, DCAF8L2, DCN, DEFB124, DLL4, DOK2, DRC1, DRD5, DUOXA1, DUSP23, DUSP29, DYNLT4, EFCAB5, EMP2, ENTPD8, ETV2, FAM221B, FAM9B, FCN1, FGF7, FIBIN,
FRMD3, FUT2, FUT5, GABRA1, GADL1, GBP4, GLT1D1, GLYAT, GOLGA8H, GOLGA8R, GPR149, GPR61, GPR62, GPRASP3, GPS2, GRHPR, H3-5, HCRTR2, HEATR9, HLF, HMX1, HS3ST6, HSPA13, HSPB2, HSPB9,
HTR3C, HTR6, IFITM10, IFT172, IL17REL, IL18RAP, IL1B, ISLR, ITGAM, ITGB7, KBTBD13, KCNA5, KCNJ16, KCNK17, KCNK7, KLHL41, LHX3, LIMD1, LRCOL1, LYPD5, MAB21L2, MACROD1, MAGEB16, MAK16, MAMLD1,
MED22, MFAP5, MICOS10, MPP2, MPV17, MT1E, MYO3B, MYO7B, NAALADL2, NADK, NANOGNB, NANS, NAPSA, NCOR2, NEU4, NEURL3, NHLRC1, NKX2-2, NOTCH4, NOTUM, NPIPA7, NPR3, NR1H3, NUTM2A, NWD1,
NXPH4, OLFML2A, OLIG3, OPA1, OR52N1, ORAI2, OTOL1, PADI3, PAIP1, PCDHA3, PCDHGA9, PCYT1A, PEAR1, PGR, PHGDH, PKD2L1, PLA2G4E, PLEKHA1, PLXNA2, POPDC2, PPP1R14D, PRF1, PRR18, PRSS22, PTGDR,
PTPRC, PTPRQ, PTTG1, RAB7B, RABL2B, RASA4, RERGL, RFPL2, RPS19BP1, RSPH4A, S100A5, S100P, SCML4, SCP2, SCRT1, SELPLG, SERPINF2, SERTM2, SHISA8, SIDT1, SLC25A34, SLC26A1, SLC26A9, SLC36A2, SLC51B,
SLC6A1, SLC6A3, SLITRK6, SMLR1, SOHLH1, SPAG8, SPATA31A1, SPDYC, SPHK1, SPINK14, SREK1IP1, STKLD1, STXBP2, SULT1A4, SYT1, SYT15B, TAL2, TAS2R13, TCF23, TDRD9, TECTB, TEX101, TGM6, THEMIS, THG1L,
THSD8, TLR1, TMEM273, TMPRSS3, TNFAIP1, TNFRSF13B, TNFRSF14, TNNI2, TP53, TPBGL, TRAP1, TRIM15, TRIM33, TRPM8, TXNDC5, TXNDC8, UGT1A6, UNC45B, VAV1, VPREB3, VSIG10L2, WFIKKN2, WNT10B, ZAR1, ZBP1,
ZNF337, ZNF587, ZSWIM1
